Organism: Homo sapiens
Source: Enrichr library Sciplex Drug Perturbation Signatures 2025
Set type: genes differentially expressed after treatment with a drug or compound
Resource: https://jaspar.elixir.no/

Up-regulated or higher (500):
AAK1, ABR, ACACA, ACBD3, ACSL3, ACTG1, ACTN4, ACTR2, ADCY9, ADGRG6, AGR2, AHNAK, AKAP12, AKAP13, AKR1A1, ANK2, ANKH, ANKRD11, ANKRD28, ANXA1, AP1S3, AP2B1, AP3B1, APPL2, ARB2A,
ARF1, ARHGAP26, ARHGAP35, ARHGDIA, ARID4B, ARPC2, ASPH, ATF7IP, ATXN1, B3GALNT2, BBX, BCAR3, BCAS3, BCL2L1, BEX3, BICD1, BIRC6, BLTP2, C2CD2, CACUL1, CALR, CALU, CAMKMT, CAMSAP2, CAPN1,
CAPN2, CAPNS1, CAPZB, CASK, CAVIN1, CCDC88A, CCND1, CCT7, CDC27, CDK12, CDK13, CDK5RAP2, CENPF, CEP104, CFDP1, CHD1, CHD7, CHST11, CLIP1, CLNS1A, CLSPN, CLSTN1, CLTC, CNOT1, CNOT4,
COL27A1, COL5A2, COPA, COPB1, COX7C, CREB3L2, CRIM1, CTPS1, CUEDC1, CWC27, CYFIP1, CYP1B1, DCLK2, DDOST, DDX56, DENND1A, DENND5A, DHCR7, DHX33, DIAPH3, DICER1, DIDO1, DIP2C, DLGAP3, DMTF1,
DNAH14, DNAJC10, DNAJC5, DNM1, DNM1L, DOCK10, DOCK5, DPEP2, DPYSL2, DST, DYM, DYNC1H1, DYNLRB1, DZIP1, ECPAS, EDF1, EEA1, EEF1A1, EFNA5, EHBP1, EHBP1L1, EIF2S2, EIF3I, EIF4G1, ENOSF1,
EPB41L2, EPRS1, ERCC6L2, EREG, ERP44, ERRFI1, EXOC2, FA2H, FAM120A, FANCA, FANCC, FASN, FAU, FBXO11, FBXO16, FDFT1, FDPS, FEZ2, FLII, FLNA, FLNB, FNDC3B, FUBP1, GALNT10, GAPDH,
GART, GCLC, GDI2, GFPT1, GLI2, GNE, GOLGA2, GOLGA3, GOLGB1, GOLM2, GPBP1, GPCPD1, GRAMD1B, GRB10, GSTCD, HAVCR1, HDGF, HDLBP, HIF1AN, HM13, HMBOX1, HMGA1, HNRNPR, HNRNPUL1, HPCAL1,
HSP90B1, HSPA5, HSPA9, HSPH1, HUWE1, HYOU1, IARS1, IER5L, IGF2BP1, IL6ST, IMMP2L, IMMT, INO80, IQGAP1, IRAK1, ITCH, KCMF1, KCTD1, KDM4C, KIF16B, KIF1B, KIF4A, KIRREL3, KMT5A, KPNB1,
KRT18, KRT7, KRT8, KRT81, LARP1B, LARS1, LCORL, LGR4, LIMCH1, LIMS1, LIN9, LITAF, LMAN1, LMNA, LONP2, LOXL2, LPAR1, LPP, LRP8, LRRC59, LRRFIP1, MAML2, MAP1B, MAP3K7, MAP4K3,
MAPK1IP1L, MAPK6, MARCHF6, MARK2, MAVS, MECP2, MGLL, MICAL3, MKI67, MLPH, MMAB, MORF4L2, MPHOSPH10, MSH2, MSRB3, MTCL2, MTHFD1L, MUC5AC, MYADM, MYDGF, MYH9, MYL6, MYO9B, MYOF, MZT2A,
NAA15, NAMPT, NCOA3, NCOR2, NIPBL, NKAP, NMT1, NOLC1, NONO, NOP56, NPAS2, NPM1, NT5C2, NTN4, NUAK1, NUCB2, NUCKS1, NUFIP2, NUP62, NUP98, OGDH, P4HB, PABPC1, PACS1, PANK2,
PAPOLA, PAPSS2, PAQR5, PARP4, PCNX2, PDIA3, PDIA4, PDIA6, PEX14, PFN1, PHAX, PHC3, PHGDH, PIK3C2A, PJA2, PKP4, PLCB4, PLCE1, PLD5, PLEC, PLIN4, POLK, POTEF, POU2F1, PPFIA1,
PPIB, PPIP5K2, PPM1G, PPP1CB, PPP1R12A, PPP1R9A, PPP2R1A, PPP6R3, PRC1, PRPF40A, PRR11, PRSS23, PSAT1, PSMA3, PSMB2, PSMC3, PSMC4, PTBP3, PTGES2, PTGES3, PTP4A2, PTPRM, PUS7L, PWWP2A, PXDN,
PYGB, QSER1, RAB1A, RAB2A, RABGAP1, RABL6, RAI14, RANBP2, RASA2, RASEF, RB1CC1, RBM33, RBM39, RBMS2, RHOF, RHOQ, RNASE12, RNGTT, RNPEP, ROBO1, RORA, RPL15, RPL27, RPL29, RPL32,
RPL35, RPL4, RPL6, RPLP2, RPN2, RPS16, RPS18, RPS27A, RPS3, RPS4X, RPS5, RPS6, RPS9, RRBP1, RREB1, RRP7A, RSL1D1, RSRC2, RSU1, RTF2, RUSC2, S100A10, SAE1, SCCPDH, SCD,
SEC16A, SEC23A, SEC23B, SEC24D, SEC31A, SEL1L3, SELENOF, SELENOI, SELENOS, SEPTIN9, SETX, SFMBT2, SGCD, SGK1, SH3BP5, SH3D19, SH3RF1, SHB, SHC1, SHCBP1, SHLD2, SIL1, SIPA1L3, SKP1, SLA2,
SLC1A5, SLC25A24, SLC35B1, SLC35F3, SLC38A1, SLC39A7, SLC7A11, SLC7A5, SLK, SMAD3, SMAD6, SMC1A, SMC3, SMC4, SMG1, SMURF2, SND1, SNX24, SNX8, SOCS6, SPATS2L, SPTAN1, SPTBN1, SQSTM1, SRP72,
SRPK2, SRRM2, SSH1, SSR1, SSR2, SSR3, ST3GAL5, STIP1, STT3B, TACC3, TBC1D14, TBCA, TBK1, TES, TET3, TFB1M, TFCP2, TGM2, THADA, TLK1, TM9SF2, TMCC1, TMEM120B, TMEM184B, TMEM214,
TMPRSS4, TMSB10, TMSB4X, TNFAIP8, TNFRSF10A, TNFRSF21, TPD52, TPD52L2, TPM3, TRAPPC12, TRERF1, TRIB3, TRIM25, TRIM56, TSPO, TTC3, TUBA1B, TUBB, TXNDC15, TXNRD1, UBAC2, UBASH3B, UBE4B, UBL4A, UBTD2,
UNK, URI1, USO1, VIM, VPS13C, VPS72, WAPL, WASF2, WDPCP, WDR27, WWC1, WWOX, XPO1, XPO6, XRCC5, XRRA1, YES1, ZBTB7A, ZCCHC7, ZFP36L1, ZKSCAN1, ZMYND8, ZNF195, ZNF217, ZRANB1

Down-regulated or lower (499):
ASH1L, ADAM10, EPHX1, CABIN1, CADM2, RPS2, GTF2I, MIGA1, BTBD1, VDAC2, XPR1, TOM1L2, IFT74, PCYOX1, PLPP1, CHPT1, LRIG1, PUM1, PEG10, INVS, ANKFY1, KIAA0319L, SP3, EXT2, AFF4,
BMP6, GOLM1, NRG1, RPRD2, AKR1C1, PHKA2, ZCCHC10, STX8, ZMAT4, ARHGAP32, TMBIM6, CAMK1D, ZNRF1, AGFG1, UNC93B1, CUL1, BAZ1B, KARS1, AHCYL2, DCBLD2, PDE4D, FGA, HS2ST1, BICC1, LPGAT1,
ZMIZ1, TBC1D8, MAP3K20, LAMB1, TENT2, KIF21A, PON2, MED13, CYBA, PTGR1, METTL15, PCED1B, USP34, PLEKHH2, PRKD2, SENP6, DPP8, CHGB, RBM6, FAF2, ZNF507, PIAS1, UGDH, RNASE1, FTL,
ANAPC7, NARS2, QRICH1, NAP1L4, H2AZ2, PDE10A, TPM1, SMIM44, TGOLN2, PBX1, ATOSA, PLA2G4A, RFX3, MAGI3, DCDC2, HIP1, CSTPP1, INTS9, YIPF4, RASAL2, OPHN1, TPI1, SEC23IP, YWHAE, ATP2A2,
PM20D1, RFWD3, CD9, TTC28, VASP, TP63, RALY, GGNBP2, GEN1, HACD3, DEAF1, NRP1, NCKAP1, TECPR2, UBE2G1, CUX1, ABCC2, NCOR1, LRRC58, NR5A2, EHD2, GRN, TMEM123, DENND5B, ST3GAL2,
NGLY1, ALDH2, FRMD3, TP53, CACNA2D1, PARD3B, PRTG, UBE2H, CPA6, TPM4, TNFRSF1A, MON2, IGFBP3, UBE3C, SMC5, PRKCSH, SLC39A11, ATE1, CCDC91, LCLAT1, MKLN1, UBXN2A, GOSR1, TCP11L1, ZMYM2,
RPL23, ZFC3H1, MGST1, ITPR2, RNF213, MIDN, SDCCAG8, GMDS, CCND3, MPG, OLA1, YWHAZ, ARHGAP17, VMP1, NCOA1, NFAT5, ARL8B, JMJD1C, LARP4, RPL37A, STRN3, PTPRJ, RFX7, TGFBI, CD81,
TNFRSF10D, ETV6, RAB10, ARL6IP1, JARID2, SLC25A16, EGLN1, ARMH3, NFE2L2, GSR, ERBB3, TOB1, SETBP1, RANBP17, MGST3, ATP2B1, ZNRF3, PIR, CP, ALCAM, AOPEP, GALNT15, MAP3K14, EIF4G3, MDFIC,
PALLD, ANXA4, SPPL2A, VPS13A, CD44, CCNB1, SPATS2, NCOA7, TGFBR3, BAIAP2L1, MYO1E, ERI3, NECTIN2, DNAJC22, MAP3K8, ITGAV, TM4SF1, BMPR1B, TAGLN2, PTGS2, UBR4, TNFRSF10B, MFGE8, LAPTM4B, PRKCA,
RABGAP1L, NRIP1, GATAD2B, SLC12A2, WWTR1, NOL10, CCT3, CNTN1, FRMD5, CRLF3, CD63, IQGAP2, TBC1D22A, ABLIM1, NF1, HOMER2, SLC23A1, LGALS3BP, TRAM1, EPS8, RUFY2, CTSD, ZNF780B, GAREM1, MIA2,
TM4SF20, MEGF8, TTC17, FCHSD2, ULK2, ANKIB1, XRN1, FAM107B, CASTOR2, AKR1C2, LARGE1, APTX, KDSR, PCDHB16, FUT8, RBFOX3, BRIP1, MAML3, SUCLG2, ITGA6, CACNA1D, SNX4, NQO1, LLGL2, SMURF1,
YWHAG, MVB12B, DAPK1, SERINC1, PDE3A, NFATC2IP, PTPRF, GLIS3, ITGB1, SLC22A3, TSKU, SLC7A6, FGD6, DSG2, SIMC1, NR6A1, API5, PPP2R5E, MSI2, WDFY3, PPARA, EVI5, RPN1, NBEA, ATRN,
BPNT2, RHPN2, MTUS1, ST6GAL2, NEB, TFPI2, GBE1, GPC6, AGAP1, CHORDC1, STK24, RNF121, IGF2R, GPX2, GNS, CD38, GCLM, ABCC3, FGG, SPIDR, CYP4F3, PLD3, ID3, CRK, MAPK8,
MUSK, NTRK3, SMG6, NSMCE2, AKR1B10, CDK6, FAM13A, BNC2, MRPL13, SIK2, SLC22A23, ATAD2B, LRBA, WSB1, KDM5A, CA12, ORC5, CNTNAP3B, VTI1A, FGFR1, THSD7A, STXBP5, ATP5F1E, ZNF638, PLEKHA5,
UBE2E1, EEF1D, TMEM50B, HNRNPL, DOCK4, RPL19, SERPINA2, ERC2, UBE2D2, TTL, VWA8, TAOK3, XRN2, FLVCR1, ALDH3A1, TGFBR2, ZBTB20, NDRG3, METTL8, NUMB, ABHD3, NPTN, CLU, TAF15, ASPM,
SHTN1, TCF12, CLDN2, KMT2E, LRP1B, PPP1R13B, EPB41L1, NLN, TTBK2, LMTK3, GPRIN3, PARD3, PITPNC1, ATP1B3, SYAP1, DHTKD1, TULP3, RARB, SYNE2, EFR3A, SBF2, LRP10, PAPPA, AUTS2, POLR2E,
NOVA1, PKM, FGB, DPY19L1, MRTFA, ATP1B1, ZDHHC20, HEATR5A, PDE8A, SFTPA2, POLR1A, PSME4, LDHA, KTN1, DCAF1, LARP4B, CRTAC1, ZSWIM6, UBE2Z, ENO1, DAG1, FAM20B, PSMD5, NR3C1, MAP7,
SYNRG, IGF1R, UBE2E2, MAPKAPK2, KDELR1, ATP6V0A2, GINM1, ARL15, UBR1, TAX1BP1, TOGARAM1, CYP24A1, FKBP5, CAMK2D, SKA2, DYRK1A, PDE4B, ZNF367, EMC10, TJP1, TCF7L2, ETFA, AKR1C3, RPS6KA3, SETD5,
DNM2, EXOC6B, DDB2, NDUFAF6, LTBP1, SBNO1, SYT1, GCNT2, SLC25A2, MLLT3, DNA2, KMT2C, MYO10, TNKS2, DCUN1D4, RPS19, BSG, MRPS5, RPS27, FN1, FBXL20, PTDSS1, FOXK2, KANSL1, GRAMD1A,
NUSAP1, PRKACB, NR2C1, PLCB1, MARK3, RNF130, EML4, PAK4, GPR107, TPR, PSMB3, RHOBTB1, CLPTM1, COX5A, LRRK1, PTP4A1, ALDH1A1, GPR135, MDM2, VPS53, TAPBP, KLHL5, SCN9A, PCSK6

Gene list: A549 ABT-737 10UM 24H
